# PIF1

Organism: Homo sapiens
Source: Harmonizome dataset CM4AI KOLF21J CRISPRi Gene Perturbation Atlas
Set type: gene perturbation
Association: gene-gene perturbation associations by differential expression of gene A following perturbation of gene B
Measurement: gene expression by RNA-seq

PIF1 5'-to-3' DNA helicase. This gene encodes a DNA-dependent adenosine triphosphate (ATP)-metabolizing enzyme that functions as a 5' to 3' DNA helicase. The encoded protein can resolve G-quadruplex structures and RNA-DNA hybrids at the ends of chromosomes. It also prevents telomere elongation by inhibiting the actions of telomerase. Alternative splicing and the use of alternative start codons results in multiple isoforms that are differentially localized to either the mitochondria or the nucleus. [provided by RefSeq, Nov 2013] (NCBI Entrez Gene Database, 80119)

Increased expression (204):
SIX6, UGT1A7, MILR1, PNMA5, RRAD, PPP1R1A, NRAP, GJB3, DSG3, PAX8, MAGEA2, KLRK1, IGFL2, RHOXF2B, ALB, DNAJC5B, SLC5A1, CDH5, AKR7L, GPR55, SLC26A4, RXFP2, ASB10, SLC30A4, IL5RA,
MROH6, GTPBP8, CCDC38, COPZ2, SETSIP, MUC22, ATOH8, ATOH7, SPNS2, COX10, MS4A18, CCL3L3, DIRAS2, FCRL5, GPR21, MYCT1, TRIM74, CXCL2, HAS1, CACNG1, PRDM16, CIROZ, DDC, ZNF726, CD300LF,
BNC1, KRT80, C20orf202, TSPAN1, GCSAM, UGT2B4, HBG1, STYXL2, FYB1, PNMA6F, SPEGNB, LRRC8C-DT, ADISSP, SMIM35, MINDY4B, PEAK3, CFAP141, DNAI7, HTR3C, CLEC6A, CLIP3, PRB4, KLHL33, SLC35D3, SECTM1,
IL12RB1, IZUMO4, RS1, OR2A5, CLIP4, GOLGA6L4, CCDC92, HAL, OPN4, OPN5, ABHD15, CEP135, CREB3L3, KCNT1, MYH11, IL5, SLC22A11, OVCH1, WDFY4, ZNF541, RABGGTB, EFCAB9, TNR, CYP2C18, C2orf66,
CAMK2A, ADAM7, NPFFR1, CT55, CH25H, OR13A1, RUFY4, BARHL2, PLEKHS1, KRT15, OR9Q1, CDCA7L, ATP10B, ENDOU, PKDREJ, TRIM50, CGB7, CA5A, RFPL4B, LY6G6D, RIPK3, LAMB3, LMX1B, PLA2G5, CNGB1,
GOLGA8N, NT5C1B, CLEC9A, C2CD4B, IL40, FBXO40, ZNF596, SAMD9, TBX1, SLCO2B1, CTXN3, ITGB2, SIDT1, EXOSC5, GCM1, ZBED6, IL23R, LRRC38, CD180, IRX4, CYSRT1, ANGPTL3, TCN1, PITX3, FOXG1,
MROH2A, ICAM2, PRG2, TCF3, PCDHGA12, GPBAR1, ACKR2, C5AR2, ACY3, ADIRF, DDX4, LOC105378220, STAP1, PRR22, PRR27, REV1, SPAG6, CCDC83, PSMD10, DHX16, APOB, NXPH3, AKR1D1, SFSWAP, ROMO1,
CLEC19A, SLITRK3, MZT2A, ZPBP, PLN, RBM23, POSTN, CMSS1, PPFIBP2, TRPC7, PIAS1, FSIP1, GABPA, GAD2, USP51, MTCP1, OSGIN2, MFNG, HS2ST1, SAXO6, PDGFRB, TRPV1, SYMPK, USP45, TCEA2,
PDE4A, ZNF431, OXR1, BZW2

Decreased expression (83):
- TMEM184A (transmembrane protein 184A)
- PSORS1C1 (psoriasis susceptibility 1 candidate 1)
- SLC39A1 (solute carrier family 39 member 1)
- FBXO2 (F-box protein 2)
- OLFM4 (olfactomedin 4)
- SERPIND1 (serpin family D member 1)
- ABHD17C (abhydrolase domain containing 17C, depalmitoylase)
- FETUB (fetuin B)
- GNA15 (G protein subunit alpha 15)
- UBAP2L (ubiquitin associated protein 2 like)
- BTF3L4 (basic transcription factor 3 like 4)
- MEIG1 (meiosis/spermiogenesis associated 1)
- ZFR (zinc finger RNA binding protein)
- NPIPA8 (nuclear pore complex interacting protein family member A8)
- ICAM5 (intercellular adhesion molecule 5)
- LGR5 (leucine rich repeat containing G protein-coupled receptor 5)
- ATP8B4 (ATPase phospholipid transporting 8B4 (putative))
- TDRD1 (tudor domain containing 1)
- FOXO3 (forkhead box O3)
- BRDT (bromodomain testis associated)
- CACNA1D (calcium voltage-gated channel subunit alpha1 D)
- DCTN4 (dynactin subunit 4)
- UPK3A (uroplakin 3A)
- ADGRD1 (adhesion G protein-coupled receptor D1)
- CFAP99 (cilia and flagella associated protein 99)
- ZNF776 (zinc finger protein 776)
- PROZ (protein Z, vitamin K dependent plasma glycoprotein)
- CRACDL (CRACD like)
- LRRC26 (leucine rich repeat containing 26)
- CFAP70 (cilia and flagella associated protein 70)
- ADGRE5 (adhesion G protein-coupled receptor E5)
- CHIT1 (chitinase 1)
- KCNJ8 (potassium inwardly rectifying channel subfamily J member 8)
- BTNL8 (butyrophilin like 8)
- GJB5 (gap junction protein beta 5)
- RANBP3L (RAN binding protein 3 like)
- FIBIN (fin bud initiation factor homolog)
- UGT1A8 (UDP glucuronosyltransferase family 1 member A8)
- CDK20 (cyclin dependent kinase 20)
- DROSHA (drosha ribonuclease III)
- NDUFA1 (NADH:ubiquinone oxidoreductase subunit A1)
- C19orf38 (chromosome 19 open reading frame 38)
- PCDHGB7 (protocadherin gamma subfamily B, 7)
- UCHL5 (ubiquitin C-terminal hydrolase L5)
- CRTC1 (CREB regulated transcription coactivator 1)
- DRG1 (developmentally regulated GTP binding protein 1)
- RUFY1 (RUN and FYVE domain containing 1)
- CDKL1 (cyclin dependent kinase like 1)
- RIN3 (Ras and Rab interactor 3)
- PRRG3 (proline rich and Gla domain 3)
- DISP3 (dispatched RND transporter family member 3)
- NME8 (NME/NM23 family member 8)
- RNF20 (ring finger protein 20)
- CRY1 (cryptochrome circadian regulator 1)
- MAOA (monoamine oxidase A)
- RNF6 (ring finger protein 6)
- STK26 (serine/threonine kinase 26)
- USP21 (ubiquitin specific peptidase 21)
- INO80 (INO80 complex ATPase subunit)
- EID3 (EP300 interacting inhibitor of differentiation 3)
- CLK2 (CDC like kinase 2)
- EPHA6 (EPH receptor A6)
- KDM5A (lysine demethylase 5A)
- HNRNPL (heterogeneous nuclear ribonucleoprotein L)
- MAP3K12 (mitogen-activated protein kinase kinase kinase 12)
- RBX1 (ring-box 1)
- PLPPR4 (phospholipid phosphatase related 4)
- TRMT112 (tRNA methyltransferase activator subunit 11-2)
- RPL30 (ribosomal protein L30)
- TUBB6 (tubulin beta 6 class V)
- SEC63 (SEC63 protein translocation regulator)
- C17orf100 (chromosome 17 open reading frame 100)
- SIAE (sialic acid acetylesterase)
- NME3 (NME/NM23 nucleoside diphosphate kinase 3)
- ZBED4 (zinc finger BED-type containing 4)
- STK32C (serine/threonine kinase 32C)
- C1orf122 (chromosome 1 open reading frame 122)
- RAB27A (RAB27A, member RAS oncogene family)
- SH2B1 (SH2B adaptor protein 1)
- ZNF414 (zinc finger protein 414)
- PAWR (pro-apoptotic WT1 regulator)
- THOC6 (THO complex subunit 6)
- OSBPL7 (oxysterol binding protein like 7)
